Organism: Homo sapiens
Source: Enrichr library LINCS L1000 Chem Pert
Set type: genes differentially expressed after treatment with a drug or compound
Resource: https://clue.io/

Up-regulated or higher (95):
ABCA5 ABCA6 ADAMTS7 ADCK2 AKAP13 AKR1C3 AKT1 ALG12 ALOX5AP ANGPT2 AOX1 APMAP ASPN ATXN2L AURKA BRD3OS CA4 CALHM2 CALU CAPN10 CARMIL1 CCDC144A CCDC25 CCDC86 CCL17
CCL5 CCND1 CCND2 CDC14B CDC40 CDKN2D CHD8 COPS7B COPS8 COPZ2 CYLD DCAF6 DDR2 DKK3 DPF2 DPT EHMT1 EIF2B3 ENPP1 EPHA3 EPS8 ESR1 ESYT1 FAM149B1 FBXL12
FERMT2 GAPDH GYPA GYS1 HES1 HLA-DRA IDH2 IFI44L IFT74 IGHM IL16 IL22RA1 IL27RA IPO9 ITGB3 ITGB5 ITIH4 ITPR1 ITSN1 KAT8 KNOP1 KRT10 L1CAM LAMP2 MARS1
NPBWR2 NPTN NR0B1 NR0B2 NR2F6 PMPCA PNLIPRP2 PRAF2 PRAMEF11 RAC2 RRAGA ST3GAL6 SYNRG TBC1D1 TGFBR2 TMEM230 UBE2C VAV3 ZNF783 ZNHIT2

Down-regulated or lower (12):
- ATP2B2 (ATPase plasma membrane Ca2+ transporting 2)
- PCM1 (pericentriolar material 1)
- FHL2 (four and a half LIM domains 2)
- CDKN1A (cyclin dependent kinase inhibitor 1A)
- GDI2 (GDP dissociation inhibitor 2)
- ADCY2 (adenylate cyclase 2)
- CENPM (centromere protein M)
- TMEM267 (transmembrane protein 267)
- AHNAK (AHNAK nucleoprotein)
- DYNLL1 (dynein light chain LC8-type 1)
- PTPRK (protein tyrosine phosphatase receptor type K)
- TP53BP2 (tumor protein p53 binding protein 2)

Gene list: CPC013 A375 6H-BRD-K45044657-10.0
